# CRCGN011_HEPG2_24H:L21

Organism: Homo sapiens
Source: Harmonizome dataset Carcinogenome Chemical Perturbation Carcinogenicity Signatures
Set type: small molecule perturbation
Association: gene-small molecule perturbation associations by differential expression of gene following small molecule perturbation
Measurement: gene expression by L1000 assay

retrorsine 4.84 um perturbation at 24 h in HEPG2 (Carcinogenome)

Increased expression (36):
DYNLT3, LAGE3, E2F2, ST3GAL5, NR3C1, MSRA, KCNK1, NUDT9, TLR4, CCL2, ATP11B, STK10, WDTC1, LOC122526780, TIAM1, CYCS, IKBKE, RRS1, TIMM17B, SSBP2, CDC45, PIH1D1, BCAP31, TPD52L2, ADH5,
RPS6KA1, RAB5B, FASTKD5, SLC75A1, CHN1, ASB9, VPS28, XPOT, NDE1, SFTPB, RHOBTB2

Decreased expression (23):
- TUBB6 (tubulin beta 6 class V)
- LDHD (lactate dehydrogenase D)
- ARID5B (AT-rich interaction domain 5B)
- CASP7 (caspase 7)
- PCCB (propionyl-CoA carboxylase subunit beta)
- CD320 (CD320 molecule)
- FGFR4 (fibroblast growth factor receptor 4)
- HIF1A (hypoxia inducible factor 1 subunit alpha)
- DHRS7 (dehydrogenase/reductase 7)
- OXA1L (OXA1L mitochondrial inner membrane insertase)
- MYL9 (myosin light chain 9)
- RNF167 (ring finger protein 167)
- PCNA (proliferating cell nuclear antigen)
- AZGP1 (alpha-2-glycoprotein 1, zinc-binding)
- EIF5 (eukaryotic translation initiation factor 5)
- SUSD6 (sushi domain containing 6)
- LRRC42 (leucine rich repeat containing 42)
- FOS (Fos proto-oncogene, AP-1 transcription factor subunit)
- QRICH1 (glutamine rich 1)
- CSF2 (colony stimulating factor 2)
- RGCC (regulator of cell cycle)
- LRPAP1 (LDL receptor related protein associated protein 1)
- FAT1 (FAT atypical cadherin 1)
